Organism: Homo sapiens
Source: Harmonizome dataset CMAP Signatures of Differentially Expressed Genes for Small Molecules
Set type: small molecule perturbation
Association: gene-small molecule associations by differential expression of gene following small molecule perturbation
Measurement: gene expression by microarray

Increased expression (99):
MMP14, SCARB2, DUSP13B, SMPD2, METTL8, DBF4, NRGN, SFSWAP, KTN1, EPOR, DECR2, RAB5C, MIEF1, FKBP9, LAD1, CCNT1, SPTB, MS4A6A, ABCA1, SPOCK2, OR10H3, CSTF2T, HDAC5, NPTXR, EFCAB14,
PCIF1, CTBP2, ACTR3B, GLT8D1, ITGA10, USF2, DPF3, CPOX, FANCF, ACAN, FAXDC2, GSS, ZSWIM8, ASMTL, CCPG1, SIGMAR1, SH3BP2, SLC17A4, MRPS12, IL1RN, RASA1, RPL10, PDS5A, SDHAF3, ELK1,
GRK5, FH, SAMM50, IGF1R, GEMIN6, SSR3, CCDC85B, POLR3D, RPS6KA5, RRP1B, NAB2, HGF, PLCD1, DEAF1, DMAC2, GMEB1, POLD4, CLEC4E, CALM1, GJD2, SEC23B, AP2A2, TM2D1, RAB20, PPT2,
TERF2, MMP19, SERPINB8, TMEM164, EIF3M, WIZ, ITGAM, BRIX1, AFF2, IL13, ADM2, PLCB4, NDRG2, ANP32A, HRH1, NFIC, VPS13D, LOC202181, TIA1, RANBP3, N4BP1, ANKRD55, ACAA2, RP2

Decreased expression (99):
- TNKS2 (tankyrase 2)
- EXOSC10 (exosome component 10)
- ZNF33B (zinc finger protein 33B)
- NEFH (neurofilament heavy chain)
- OR1D2 (olfactory receptor family 1 subfamily D member 2)
- ZNF426 (zinc finger protein 426)
- SUPT5H (SPT5 homolog, DSIF elongation factor subunit)
- EMD (emerin)
- IGKV1D-13 (immunoglobulin kappa variable 1D-13)
- SUZ12P1 (SUZ12 pseudogene 1)
- ZNF264 (zinc finger protein 264)
- RBMS3 (RNA binding motif single stranded interacting protein 3)
- IFITM3 (interferon induced transmembrane protein 3)
- GBP2 (guanylate binding protein 2)
- MYBBP1A (MYB binding protein 1a)
- ZNF839 (zinc finger protein 839)
- ZNF394 (zinc finger protein 394)
- ASH1L (ASH1 like histone lysine methyltransferase)
- MYO19 (myosin XIX)
- RPP38 (ribonuclease P/MRP subunit p38)
- TUBA4B (tubulin alpha 4b)
- QRICH1 (glutamine rich 1)
- SLC67A1 (solute carrier family 67 member 1)
- LIMA1 (LIM domain and actin binding 1)
- DCAF16 (DDB1 and CUL4 associated factor 16)
- PSKH1 (protein serine kinase H1)
- APOBR (apolipoprotein B receptor)
- ABHD18 (abhydrolase domain containing 18)
- PHLPP1 (PH domain and leucine rich repeat protein phosphatase 1)
- KIF3B (kinesin family member 3B)
- DOK2 (docking protein 2)
- TJP2 (tight junction protein 2)
- ZNF652 (zinc finger protein 652)
- MAPKBP1 (mitogen-activated protein kinase binding protein 1)
- PRPF3 (pre-mRNA processing factor 3)
- PPM1G (protein phosphatase, Mg2+/Mn2+ dependent 1G)
- FAAP100 (FA core complex associated protein 100)
- FAM50A (family with sequence similarity 50 member A)
- UGGT1 (UDP-glucose glycoprotein glucosyltransferase 1)
- TAC3 (tachykinin precursor 3)
- ATAD2B (ATPase family AAA domain containing 2B)
- CNP (2',3'-cyclic nucleotide 3' phosphodiesterase)
- EFL1 (elongation factor like GTPase 1)
- SPOUT1 (SPOUT domain containing methyltransferase 1)
- NAGPA (N-acetylglucosamine-1-phosphodiester alpha-N-acetylglucosaminidase)
- ATP8B1 (ATPase phospholipid transporting 8B1)
- RNF146 (ring finger protein 146)
- URM1 (ubiquitin related modifier 1)
- C11orf68 (chromosome 11 open reading frame 68)
- CLTCL1 (clathrin heavy chain like 1)
- AAR2 (AAR2 splicing factor)
- IRAK4 (interleukin 1 receptor associated kinase 4)
- TMEM11 (transmembrane protein 11)
- LIAS (lipoic acid synthetase)
- TIPIN (TIMELESS interacting protein)
- NXF1 (nuclear RNA export factor 1)
- CHST2 (carbohydrate sulfotransferase 2)
- AP1G2 (adaptor related protein complex 1 subunit gamma 2)
- RBM4B (RNA binding motif protein 4B)
- HAUS2 (HAUS augmin like complex subunit 2)
- DDX54 (DEAD-box helicase 54)
- ZNF175 (zinc finger protein 175)
- CMTR1 (cap methyltransferase 1)
- SLC35H1 (solute carrier family 35 member H1)
- ZNF212 (zinc finger protein 212)
- SF3B2 (splicing factor 3b subunit 2)
- CAPG (capping actin protein, gelsolin like)
- RWDD2B (RWD domain containing 2B)
- MGA (MAX dimerization protein MGA)
- ZNF611 (zinc finger protein 611)
- BBOF1 (basal body orientation factor 1)
- INTS14 (integrator complex subunit 14)
- NUP93 (nucleoporin 93)
- IFIT3 (interferon induced protein with tetratricopeptide repeats 3)
- NSD1 (nuclear receptor binding SET domain protein 1)
- TMEM53 (transmembrane protein 53)
- POLE (DNA polymerase epsilon, catalytic subunit)
- CLDN15 (claudin 15)
- GUSBP3 (GUSB pseudogene 3)
- GSTCD (glutathione S-transferase C-terminal domain containing)
- MBOAT2 (membrane bound glycerophospholipid O-acyltransferase 2)
- ANKRA2 (ankyrin repeat family A member 2)
- COG7 (component of oligomeric golgi complex 7)
- RAD9A (RAD9 checkpoint clamp component A)
- CEP170B (centrosomal protein 170B)
- DNAJC24 (DnaJ heat shock protein family (Hsp40) member C24)
- ZFTA (zinc finger translocation associated)
- URGCP (upregulator of cell proliferation)
- ARL4A (ARF like GTPase 4A)
- HRAS (HRas proto-oncogene, GTPase)
- HLTF (helicase like transcription factor)
- ATG2A (autophagy related 2A)
- FBXL6 (F-box and leucine rich repeat protein 6)
- LIN37 (lin-37 DREAM MuvB core complex component)
- TSPAN32 (tetraspanin 32)
- RPS6KC1 (ribosomal protein S6 kinase C1)
- FBXO46 (F-box protein 46)
- PCTP (phosphatidylcholine transfer protein)
- NHEJ1 (non-homologous end joining factor 1)

Gene list: benzydamine-1552
